Organism: Mus musculus
Source: Enrichr library RummaGEO DrugPerturbations 2025
Set type: genes differentially expressed after treatment with a drug or compound
Resource: https://rummageo.com/

Up-regulated or higher (7):
Slc5a2, Rab40b, Guk1, Pnma8a, Hdac11, Hadh, Swap70

Down-regulated or lower (25):
Camk2d, Ccdc188, Ccdc86, Cd80, Fabp1, Fndc3b, H6pd, Hdgf, Hspb1, Ier5, Itgb6, Kctd3, Maff, Mapkapk2, Olr1, Paqr8, Plac9, Sele, Septin11, Slc25a25, Smg5, Snx18, Tbc1d2b, Tmem207, Tubb4a

Gene set: GSE199606 6 V 7 RICIN MOUSE
Study: GSE199606
